Gene list: TC-S-7006
Species: Homo sapiens
Database: Enrichr library LINCS L1000 Chem Pert Consensus Sigs
Set type: genes differentially expressed after treatment with a drug or compound
Resource: https://maayanlab.cloud/sigcom-lincs/#/Download

Up-regulated or higher (245):
SNRPB, FZD2, FAR2, BIRC2, MAGED2, ENPP2, KIF20A, ENTPD1, SCGB1D2, PLEKHM1, CYP4B1, NECTIN3, SRI, FAM13A, HILPDA, ATRX, PAK1, TSPAN8, NPTX2, ANO1, NFATC3, TYMS, HEY1, TM6SF1, NUDT4,
ITGB1, AGR2, HLA-F, NUSAP1, HLA-DQB1, PCOLCE, EPB41L1, OLFM4, TMC5, PDGFRB, HLA-DRA, JAG1, KDM5D, RGS5, CDK1, IGFBP3, ASPN, EGLN3, PLAT, APOLD1, CHAC1, OLFML2A, PLAAT3, PSAT1, TMEM230,
KIF4A, PSMD11, TBX2, NR2F1, PAN2, ARHGEF40, GAS2, SNX7, PTH2R, TRMT5, STC1, CA2, CD200, AMPH, GSTT1, EIF4EBP1, GSAP, FOXF1, RGS1, LY75, CEACAM7, LIMA1, PCNA, MAGEA6, SPINK1,
MAGEA12, SLC3A1, KRT2, NOTCH3, MX2, MEST, NEDD9, DDX3Y, RPS4Y1, TMPO, PTPRZ1, LRRC17, FKBP9, PLCB1, ZMYND8, CCR7, YWHAB, PRUNE2, AGA, CENPF, KRT1, HLA-C, TRHDE, PSMD10, MAGEA3,
GNE, EIF1AY, FGFR1, CCPG1, NFE2L3, FSTL1, LSP1, AUTS2, HOXB7, DOCK10, GPC4, MARCKSL1, QPCT, TMEM45A, HLA-DPB1, ATXN1, CCN3, HSPA13, PIGB, BIRC3, ZNF395, PCGF3, OTULINL, COL5A2, DEPP1,
DCT, SPARC, TSPAN12, BTBD3, GAREM1, UVRAG, HSPA9, FZD5, LYPD1, SPRY1, GALNT6, FUT8, CXCL14, DACH1, FBP1, SCNN1A, COL3A1, ASNS, KCNJ15, LIMCH1, COL6A1, CSNK1A1, CCL17, TMPRSS3, DTL,
PSMB8, HLA-DPA1, GRAMD1C, CKAP4, CASP7, SLC23A2, SHB, VEGFA, KIF14, SEPHS1, EXT1, GPM6B, APBB2, CHP2, ID4, SLC39A6, SLC6A3, SERINC5, INHBE, L1TD1, PSPH, PPARG, GULP1, COL6A2, GOLM1,
SLIT2, IFI44, AKR1C3, PLEKHA5, GATM, LOXL2, UCHL1, PUF60, EDNRB, THY1, TNFAIP6, PGGHG, HERPUD1, JCHAIN, RBBP8, PDGFD, HLA-DRB1, KCTD14, LGR5, NES, NID1, ALOX5AP, MAGEA4, CADPS2, TCN1,
UBE2E3, GSTA4, TRIB3, RCBTB2, SH3BP4, SHMT2, DSTN, MECOM, DUOX2, MCM5, AURKB, SORL1, INPP4B, CIT, FOXG1, FRZB, SSX1, CD74, MANSC1, NREP, ARHGDIB, IFI44L, MEIS2, CTSC, DUSP22,
TOP2A, COL1A2, HMGB1, MYCL, LOX, TYRP1, GALC, APOBEC3B, FLT1, TRIM5, CX3CL1, IRF4, WLS, PLBD1, MAGEA1, TNS3, PKP2, PPT1, RAI2, DYNLT3

Down-regulated or lower (241):
TST, SPRR3, CDKN1A, CYTL1, MS4A4A, DKK1, ANGPT1, S100A2, NDUFA3, PDCD6IP, PPIF, FKBP5, TFF1, PRKAR2B, CLDN1, MAFB, FUCA1, MAP7, ACAA1, MMP1, VAMP8, SERPINA1, IL18, SMARCA2, PCDH9,
PPBP, KRT6B, SERPIND1, KRT5, KRT7, BEX4, TSPYL5, MT1X, PIK3IP1, VNN1, PEG3, LPIN1, IRS1, DES, ISG20, LGMN, HMOX1, HSD11B1, RHOD, AHNAK2, HS3ST1, HMGCS1, CXCL13, SFRP1, MFAP5,
EIF5A, TFPI, WASF1, PLTP, LYL1, SPINK2, ALDOC, CELF2, SFN, GLUL, SIK1, PTDSS1, FAS, ERG28, MT1E, CITED2, KANK1, AQP1, HPD, ARL6IP5, CNIH1, CYP3A4, TDO2, RBP4, SLC2A5,
S100A14, TPD52L1, FOSB, LSS, RAD23B, ENTPD3, LYPD3, SERPINB7, TMBIM1, SERPINA3, IFRD2, RGS2, IMPDH2, TM7SF2, S100A9, IDI1, CEPT1, MSMO1, ABHD6, RRAGD, KRT8, FLNB, KRT23, CCL19, HOMER3,
TIMM9, ALDH1A1, DHCR7, TNFRSF11B, PIEZO1, LIPG, SERPINB2, TSPAN5, SC5D, DNAJC6, SOD2, ZNF185, MYCN, LXN, CCL18, SAT1, TRIM29, MS4A1, YBX3, GPX1, NSDHL, SS18L2, F12, CCL8, STK26,
PTP4A1, PRKACB, DLK1, RARRES1, DUSP4, SCD, SNCA, ZW10, NR3C1, F5, MN1, GRWD1, TGM2, LSM3, IRS2, MRPS16, GREB1, DIO1, GREM1, COG7, GPX3, NUPR1, GPNMB, NFAT5, TKT,
C3, GPRC5A, INSIG1, BASP1, FTH1, NPY, DSG3, SERPINB5, PLA2G2A, SYNCRIP, TRPS1, MEIS1, ADAMDEC1, CCDC85B, RPS27L, FADS1, ANXA1, RAB25, E2F2, ODC1, KLHL21, SERPINE2, S100P, NKX3-1, CD59,
EFEMP1, TSC22D1, PPL, P2RX5, SLC1A3, CHI3L1, HSD17B6, CYBA, ZFP36L2, MYD88, CTSB, SESN1, SQSTM1, MYC, ACSF2, KRT6A, DLST, GADD45A, CLIC3, NT5E, CD163, MUC5B, ITGB4, MAP3K5, APOH,
RAB3B, LRRFIP2, CLU, CD38, CXCL1, MMP9, SLC39A8, TSPYL1, MT1M, ACYP2, PF4, ECM1, IL1RN, HP, NPC2, LDLR, EIF2S3, MT1HL1, DBI, VSIG4, ALDH8A1, PCP4, CLDN7, STOM, MALL,
AREG, ID2, MT1G, RAMP1, LYN, S100A8, APOB, DNM1L, KLK10, DSP, CHI3L2, RWDD1, IER5, NEU1, EIF1B, BCL2A1
